# Triclosan_Hs 766T

Organism: Homo sapiens
Source: Harmonizome dataset Tahoe Therapeutics Tahoe 100M Perturbation Atlas
Set type: drug perturbation
Association: gene-drug perturbation associations by differential expression of gene following drug perturbation
Measurement: gene expression by RNA-seq

Triclosan perturbation in Hs 766T cell line (Tahoe Therapeutics)

Increased expression (100):
- B2M (beta-2-microglobulin)
- PDE4D (phosphodiesterase 4D)
- HSP90AA1 (heat shock protein 90 alpha family class A member 1)
- GBE1 (1,4-alpha-glucan branching enzyme 1)
- MTSS1 (MTSS I-BAR domain containing 1)
- MEF2A (myocyte enhancer factor 2A)
- ANXA1 (annexin A1)
- TGM2 (transglutaminase 2)
- HSP90AB1 (heat shock protein 90 alpha family class B member 1)
- ENO1 (enolase 1)
- SAMD9 (sterile alpha motif domain containing 9)
- IFI44L (interferon induced protein 44 like)
- KLF5 (KLF transcription factor 5)
- GBP2 (guanylate binding protein 2)
- STAT1 (signal transducer and activator of transcription 1)
- ASPH (aspartate beta-hydroxylase)
- KCNMA1 (potassium calcium-activated channel subfamily M alpha 1)
- TPM3 (tropomyosin 3)
- DIAPH1 (diaphanous related formin 1)
- FNDC3B (fibronectin type III domain containing 3B)
- DSPP (dentin sialophosphoprotein)
- SERPINE1 (serpin family E member 1)
- CLU (clusterin)
- SOD2 (superoxide dismutase 2)
- UBA6 (ubiquitin like modifier activating enzyme 6)
- NFATC2 (nuclear factor of activated T cells 2)
- IFIT2 (interferon induced protein with tetratricopeptide repeats 2)
- APLP2 (amyloid beta precursor like protein 2)
- HLA-E (major histocompatibility complex, class I, E)
- FAM13A (family with sequence similarity 13 member A)
- PCDH1 (protocadherin 1)
- MSN (moesin)
- SEMA3C (semaphorin 3C)
- ZSWIM6 (zinc finger SWIM-type containing 6)
- PSD3 (pleckstrin and Sec7 domain containing 3)
- ZC3HAV1 (zinc finger CCCH-type containing, antiviral 1)
- AGAP1 (ArfGAP with GTPase domain, ankyrin repeat and PH domain 1)
- KDM2A (lysine demethylase 2A)
- PABPC1 (poly(A) binding protein cytoplasmic 1)
- INPP4B (inositol polyphosphate-4-phosphatase type II B)
- MATR3 (matrin 3)
- HIVEP2 (HIVEP zinc finger 2)
- IMMP2L (inner mitochondrial membrane peptidase subunit 2)
- LRP1B (LDL receptor related protein 1B)
- HSPH1 (heat shock protein family H (Hsp110) member 1)
- SLK (STE20 like kinase)
- IFIT3 (interferon induced protein with tetratricopeptide repeats 3)
- EXT1 (exostosin glycosyltransferase 1)
- EIF2AK2 (eukaryotic translation initiation factor 2 alpha kinase 2)
- SIK3 (SIK family kinase 3)
- SET (SET nuclear proto-oncogene)
- IFI44 (interferon induced protein 44)
- EFNA5 (ephrin A5)
- IFITM1 (interferon induced transmembrane protein 1)
- GMDS (GDP-mannose 4,6-dehydratase)
- IPO7 (importin 7)
- UBC (ubiquitin C)
- PEAK1 (pseudopodium enriched atypical kinase 1)
- SNX3 (sorting nexin 3)
- RND3 (Rho family GTPase 3)
- PPP1R15A (protein phosphatase 1 regulatory subunit 15A)
- SMCHD1 (structural maintenance of chromosomes flexible hinge domain containing 1)
- SESTD1 (SEC14 and spectrin domain containing 1)
- NPM1 (nucleophosmin 1)
- MED13L (mediator complex subunit 13L)
- PARP14 (poly(ADP-ribose) polymerase family member 14)
- CDC42BPA (CDC42 binding protein kinase alpha)
- MYL6 (myosin light chain 6)
- EXOC4 (exocyst complex component 4)
- VEGFA (vascular endothelial growth factor A)
- LRRC8C (leucine rich repeat containing 8 VRAC subunit C)
- AKAP12 (A-kinase anchoring protein 12)
- BZW1 (basic leucine zipper and W2 domains 1)
- SKAP2 (src kinase associated phosphoprotein 2)
- HSPD1 (heat shock protein family D (Hsp60) member 1)
- IFI6 (interferon alpha inducible protein 6)
- CSNK1A1 (casein kinase 1 alpha 1)
- SYNE2 (spectrin repeat containing nuclear envelope protein 2)
- INTS6 (integrator complex subunit 6)
- MBNL2 (muscleblind like splicing regulator 2)
- ATAD2 (ATPase family AAA domain containing 2)
- NRDC (nardilysin convertase)
- RFX3 (regulatory factor X3)
- ERRFI1 (ERBB receptor feedback inhibitor 1)
- RPL3 (ribosomal protein L3)
- BTBD9 (BTB domain containing 9)
- ECPAS (Ecm29 proteasome adaptor and scaffold)
- TMOD3 (tropomodulin 3)
- FNIP1 (folliculin interacting protein 1)
- MAGI2 (membrane associated guanylate kinase, WW and PDZ domain containing 2)
- CAPZA2 (capping actin protein of muscle Z-line subunit alpha 2)
- KCTD12 (potassium channel tetramerization domain containing 12)
- SLC14A1 (solute carrier family 14 member 1 (Kidd blood group))
- RSAD2 (radical S-adenosyl methionine domain containing 2)
- AHR (aryl hydrocarbon receptor)
- DPY19L1 (dpy-19 like C-mannosyltransferase 1)
- PLCB1 (phospholipase C beta 1)
- MAML3 (mastermind like transcriptional coactivator 3)
- CAMK1D (calcium/calmodulin dependent protein kinase ID)
- RPL21 (ribosomal protein L21)

Decreased expression (100):
FLNB, NDRG1, RBM39, PHLDB2, TMSB10, AHNAK, FOXO1, GAPDH, HSPA5, LOC112694756, BCL2L1, IGF2, SULF1, PTMA, ANKRD33B, GNAS, H1-0, LMNA, ARL6IP1, PLEC, IL1RAPL1, EPB41L1, ACTN4, NRG1, TRIO,
ADAMTS16, NEK7, OSMR, LAMA5, NCOA3, PALLD, VCL, ERC2, FSCN1, ITGBL1, ITCH, S100A10, BMAL2, ANLN, CANX, HSPG2, EFHD2, ARFGEF2, AOPEP, PGK1, ITSN1, ANXA2, SEC31A, DLG1, SLC45A4,
S100A2, DUSP6, NAV2, COPA, ARHGEF10, DOCK5, GARS1, CAVIN1, WASF2, NAMPT, MARCHF6, MINDY2, MYO10, SEMA4B, DDX17, HM13, RAB6A, EMP1, MYH9, RPS21, SH3BGRL3, CD99, GNB1, CTNND1, PALM2AKAP2,
NPEPPS, HSP90B1, LMAN1, BLCAP, BCAR3, THBD, RRBP1, MT1X, FLNA, CAPRIN2, TRPC4AP, ITGA6, LOXL2, CALU, YBX3, SLC6A6, MORF4L2, RIN2, GLG1, SPAG9, IER3, CD59, AMOTL1, HDLBP, HYCC2
